Organism: Homo sapiens
Source: Harmonizome dataset Carcinogenome Chemical Perturbation Carcinogenicity Signatures
Set type: small molecule perturbation
Association: gene-small molecule perturbation associations by differential expression of gene following small molecule perturbation
Measurement: gene expression by L1000 assay

Increased expression (18):
- GATA2 (GATA binding protein 2)
- IKBKE (inhibitor of nuclear factor kappa B kinase subunit epsilon)
- UGDH (UDP-glucose 6-dehydrogenase)
- STAP2 (signal transducing adaptor family member 2)
- EPHB2 (EPH receptor B2)
- MNAT1 (MNAT1 component of CDK activating kinase)
- IGHMBP2 (immunoglobulin mu DNA binding protein 2)
- GNA15 (G protein subunit alpha 15)
- PLEKHJ1 (pleckstrin homology domain containing J1)
- SATB1 (SATB homeobox 1)
- RPP38 (ribonuclease P/MRP subunit p38)
- SPRR2B (small proline rich protein 2B)
- S100A7 (S100 calcium binding protein A7)
- ACLY (ATP citrate lyase)
- SPRR1A (small proline rich protein 1A)
- GDF2 (growth differentiation factor 2)
- NEK7 (NIMA related kinase 7)
- SPRR1B (small proline rich protein 1B)

Decreased expression (8):
- DHRS7 (dehydrogenase/reductase 7)
- NLRP4 (NLR family pyrin domain containing 4)
- UBE3C (ubiquitin protein ligase E3C)
- CANT1 (calcium activated nucleotidase 1)
- GDF15 (growth differentiation factor 15)
- FAIM (Fas apoptotic inhibitory molecule)
- CEBPZ (CCAAT enhancer binding protein zeta)
- RAP1GAP2 (RAP1 GTPase activating protein 2)

Set: CRCGN015_MCF10A.WT.HP_24H:N17
1,2-epoxybutane 32.43 um perturbation at 24 h in MCF10A.WT.HP (Carcinogenome)
